Gene set: Lestaurtinib
Species: Homo sapiens
Database: Enrichr library LINCS L1000 Chem Pert Consensus Sigs
Set type: genes differentially expressed after treatment with a drug or compound
Resource: https://maayanlab.cloud/sigcom-lincs/#/Download

Up-regulated or higher (240):
ABAT, ABHD4, ACKR3, ACSF2, ACTA2, ADIRF, ADO, AHCY, AKR1A1, AKR7A2, AKR7A3, ALDH1A1, ALDH6A1, AMOTL2, AMT, ANG, ANOS1, ANXA4, AP3S1, AREG, ARFIP2, ARHGEF10, ARID5B, ARPP19, ASAH1,
ASPN, ASS1, ATP5MC2, BBS1, BCL2L1, BEX1, BTN3A1, CA11, CAMLG, CCN1, CCN2, CCNB1IP1, CCND2, CCNG1, CCNL2, CDC42EP3, CDK5RAP3, CDKN1B, CEBPD, CES2, CFB, CHI3L1, CITED2, CLDN1, COL11A1,
CP, CPE, CPS1, CRIM1, CUEDC2, CUTA, CXCL9, CYBRD1, DDAH1, DDB2, DHRS1, DNPH1, DPM3, DXO, EDN1, EEF2, EFEMP1, EFEMP2, EIF2D, EIF2S3, EIF3F, EIF3G, EIF3L, EIF4B, ERBB2,
ESD, ESR1, FAM169A, FAM8A1, FDXR, FHL1, FILIP1L, FOXN3, FST, FUBP1, GADD45B, GAMT, GAS1, GAS6, GJA1, GLUL, GMPR2, GSTK1, HCFC1R1, HDAC6, HEBP1, HIGD2A, HSD17B6, IFITM2, IFT20,
IGBP1, IL32, IMPDH2, IRS1, IRS2, ISCU, JAM2, KAT8, KCTD12, KHDC4, LAMB2, LETMD1, LONP2, LTA4H, LZTS3, MEIS1, METTL3, MFAP5, MN1, MOAP1, MRPS16, MSLN, MST1, MT1E, MXRA5,
MYL6B, MYO5C, MZT2A, NDUFA1, NDUFB1, NEK9, NIPSNAP1, NISCH, NME4, NNMT, NOP53, NPC2, NPDC1, NPIPB3, NPY1R, NSA2, NUPR1, OARD1, OBSL1, OLFML2A, OSBPL9, OXA1L, P4HTM, PABPC4, PAN2,
PER1, PFDN5, PHLPP1, PIK3IP1, PILRB, PIPOX, PLSCR3, PLSCR4, PLXNB2, PNPLA4, POLR1D, PTGIS, PXMP2, PYCARD, RABAC1, RAMP1, RAP1GAP2, RARRES2, RASGRP1, RBM8A, REG1A, RETREG2, RFX5, RGCC, RPL13,
RPL14, RPL29, RPL36, RPS5, RPS9, RSL1D1, RSRP1, SALL2, SAMD4A, SCAND1, SEC11A, SEMA3B, SERF2, SERPINB6, SESN1, SIDT2, SIK1, SLC25A6, SLC35E2B, SLC38A1, SLC39A6, SNCA, SNX1, SORBS3, SPSB3,
SULF1, SULT1A1, SYBU, TAF10, TAGLN, TBC1D16, TFF1, THBS3, TM2D3, TMEM187, TMEM97, TMPRSS3, TMT1A, TNNT1, TNS3, TOMM20, TOX, TP53I3, TPCN1, TPGS2, TPM1, TPM2, TPP1, TSPAN4, TSPYL4,
TST, TUG1, UFM1, UNC119B, VPS51, WDR19, ZBED2, ZDHHC4, ZFAND1, ZFP36L2, ZMAT3, ZNF24, ZNF580, ZNF83, ZNF91

Down-regulated or lower (248):
GULP1 CYP1B1 TACC2 MMD HMOX1 G0S2 PNP RIPK4 SRGN GEM SRPX DLK1 HAS2 CEACAM5 NRP1 ISG15 PMEPA1 SERINC5 KIF14 MCM10 PCOLCE2 TMEM158 PHLDA2 EZR ADORA2B
ADAM19 AMMECR1 CACYBP PFKP CLDN4 SERPINE2 POPDC3 TNC STIP1 RGS4 ETV1 AKAP12 HSPA5 WWTR1 FOSL1 PLAUR ADM DCBLD2 VCP FABP5 CTSB NMI RUFY3 GDF15 CXCL8
FXYD3 CASP7 TUBB4B ELF3 DOCK10 NID1 SERPINB5 SPHK1 CD58 SPOCK1 S100A2 GNG11 CALML3 MLLT11 SOBP HSPA1A LUM TPST1 LPXN MFHAS1 OTULINL POLE2 LYZ CIT IL1R1
PSMD14 JCHAIN PFKFB3 COL9A3 ISG20 DNM1L PKM PLAU TGFBI AKR1B10 SQSTM1 MMP1 PPARG JUNB TRIB1 FUT8 TNFRSF21 CADM1 JPT1 PLAT ELOVL6 NR2F1 SPRY4 LMNB1 TUBB2A
SCGB1A1 CEACAM6 BNIP3 MX1 PRKCA EGLN3 NES COL6A3 USP18 HES1 EIF5 HK2 S100P PMP22 STAR IER2 SLC16A4 LAPTM4B KCTD9 IGFBP5 S100B MLPH DIRAS3 CALML5 INAVA
LHFPL2 SH3BGRL3 TFAP2C AQP3 PSMD11 DNAJB1 HSPB8 EGR3 IFI44L IL6 ABCC4 CEP170 SLC26A2 TNFSF10 CXCL1 HSPH1 QSOX1 CD55 MAP4K4 ID2 P4HA2 TIAM1 RRM2 FXYD5 VLDLR
PDGFRA GFPT2 PRSS3 ANP32E JAG1 SPATS2L IGFBP6 ARG2 RSAD2 FZD7 PRRX1 AUTS2 POU2AF1 COL6A1 STK17A COL6A2 ATP9A SVIL BIK AKR1C2 KLF4 KCNN4 TACSTD2 OLFM4 CTSC
DUSP6 STX1A IGSF3 KRT15 SFN LEF1 SPRR3 SYNCRIP PLPP2 GCLM IL13RA2 NAV3 DENND1B PLA2G2A ALDH1A3 FOXF1 GPRC5A LIF MYO10 LAMP3 ABHD3 LAMA4 FGF13 IFIT1 MSX1
BAG3 RHOB TGFA GATAD2A CLEC2B RRBP1 S100A11 ITGA6 LMO4 IER3 DKK1 ITGA5 CEACAM1 SOX9 WNT5A HSP90AA1 GLRX2 PSMD12 SRPX2 CHST11 FNDC3B TMEM100 HSPA6 APOBEC3B PHLDA1
SLC20A1 DNAJA1 GABPB1 HEY1 TBX3 NKX3-1 PTGES PMAIP1 HOXB7 PLIN2 UXS1 ITGB3 PKIA APOD ENG DUSP5 SOAT1 NQO1 UPP1 CENPU BHLHE40 AKR1C1 MALL
